Organism: Homo sapiens
Source: Enrichr library RNAseq Automatic GEO Signatures Human
Set type: genes differentially expressed between conditions of a GEO RNA-seq study

Up-regulated or higher (250):
AADAC, AADACP1, ACAA2, ACO1, ACTA2, ACYP2, ADAMTS1, ADAMTS5, AFTPH, AGPAT5, AKAP6, ALDH2, ANAPC1, ANG, ANKRD1, ANKRD28, ANTXR1, AP2A1, ARHGAP26, ARHGEF7, ARID3A, ARL4C, ARMC8, ARPC1B, ARRDC3,
ARSG, ARV1, ATAD1, ATP10D, ATP1B3, ATP2B1, ATP8B4, AURKA, BEX1, BMF, BMP2K, BMP6, BPGM, CARD16, CCDC102B, CCN2, CCN4, CCNG1, CDH11, CDH6, CEMIP2, CENPN, CEP135, CHI3L1, CHRM2,
CKS2, CLASP2, CMPK1, COL12A1, COL3A1, COL4A1, COL5A2, CPA4, CREB3, CSRNP3, CST1, CTHRC1, CTSC, CUEDC2, CXADR, CXCL12, CYP1B1, DAAM1, DACT1, DDI2, DIAPH3, DICER1, DIPK1A, DKK2, DMD,
DNAAF9, E2F7, EDN1, EDNRB, EHF, EIF2S1, ERP44, ETFB, EVI2A, F3, FAM107B, FASTKD3, FGD6, FIBIN, FRK, FTL, GAN, GDE1, GPCPD1, GPHRB, GPR183, GPX4, GREM1, GSR, GULP1,
HECW2, HES1, HIPK1, HMGA2, HNRNPAB, HS3ST3B1, HYI, IFIT2, IGF2BP3, IL1A, IL24, INSIG1, JARID2, KBTBD8, KCNJ2, KLHL15, KLHL4, KRTAP1-5, LACTB2, LAMB1, LAPTM4A, LGALS8, LMBR1L, LPXN, LUM,
MAPK6, MBNL2, MBTD1, MDM2, MEX3B, MIA2, MLF2, MMD, MMP1, MMP3, MOB1A, MPC1, MPP4, MRPL18, MTHFR, MTNAP1, N4BP2, NADK2, NCK1, NEU1, NMB, NME1-NME2, NNMT, NR2F1, NT5E,
P2RX4, PAPPA2, PCDH10, PDIA4, PDIA5, PEBP1, PI15, PIP4K2A, PIR, PLA2G4A, PLAU, PLD1, PLK2, PLSCR4, PMAIP1, PMEPA1, POPDC3, POU2F2, PPIC, PPM1H, PPP3CA, PRKAA2, PRKG2, PRSS35, PTPRR,
RAC2, RCN1, RECK, RGS2, RHOBTB1, RMND5A, RNF213, RP11-95M15.2, RPS6KA2, S1PR3, SERPINB4, SERPINB7, SERPINE2, SFXN1, SKIC8, SLC17A5, SLC1A2, SLC25A30, SLC31A1, SLC35B1, SLC39A8, SLC7A11, SLC7A6, SNCAIP, SNX5,
SORBS2, SOX4, SPDL1, SPRTN, SRSF8, SSR1, SSR2, ST6GAL2, STAT5B, STC2, STOM, SVEP1, SVIL, TAPT1, TENT5A, TENT5C, TET3, TGFBR2, THBS1, TLR4, TM9SF4, TMED7-TICAM2, TMEM156, TMEM43, TMEM87B,
TMSB4X, TMTC3, TNFRSF11B, TNFSF15, TNFSF18, TNFSF4, TNPO1, TPCN1, TXNDC12, TXNDC5, TYRP1, UBN2, VCAM1, VCAN, VMA21, VNN1, WIPI1, ZBTB37, ZNF25, ZNF281, ZNF286A, ZNF528, ZNF608, ZNF616, ZNF652

Down-regulated or lower (250):
SH3BP1, THAP6, SNRNP27, PAQR3, COL5A1, SLC41A1, NID1, WNK4, SS18L1, TOP1MT, CLIP3, RP5-862P8.2, RBM17, SOX15, ADCY9, TUB, HIPK3, PPFIA4, SUCLG1, PRKAR1A, ILF3, DHRS13, GRAMD1B, QKI, PIAS2,
MFSD6, RHOF, MAGEE1, WDR76, MET, LRRC3, APOL1, FBXO17, BNC2, PLEKHH2, TMEM184B, MYB, CCDC136, GDF11, CHPF, EDIL3, GNB1, AKAP12, POM121C, APOBEC3D, MAP6, HGF, LBH, AKAP8, CYRIA,
CCDC88C, ANKRD50, PTBP3, STEAP3, NKX3-1, SAMD14, HILPDA, IL11, ANK2, MTSS1, CHST15, TNRC6A, OSGIN2, CALHM2, DNMT1, PDPK1, SEC63, ZFYVE9, NEFM, TCEAL7, SEC14L2, CD27, ZDBF2, COPRS, RASL10B,
RBM15B, TMCC3, PXK, SHFL, PFKFB4, LOX, PRRC2B, NDN, GPR180, MAPK3, OXTR, CH17-472G23.4, IDH3A, RHEBP1, TNC, FLT3LG, ATP2B4, FAM47E-STBD1, DSP, APOL3, SLC7A6OS, CASK, RNPS1, YWHAH, NEGR1,
CHAF1B, POLR3E, EMP2, CYREN, TRMT6, TAGLN3, UBL7, APLN, SPAG1, CLIC4, SEC24A, PLXNA3, SRPK2, TRIB2, IL6ST, ANKRD53, ZCCHC3, ANO10, CYFIP2, KIF7, PEG10, EGR3, HLA-DPB1, PPM1A, CAPRIN2,
RTF1, ZC3H12B, CNNM4, DAP3, JUN, CNIH4, SAR1B, THUMPD1, CNOT3, DRAM1, RPGRIP1L, RGS4, TRERF1, SEMA4F, PDE4DIP, NLRP1, NUDCD1, EHD3, KIAA1549L, CACHD1, TRIM46, LMNB2, ALG13, SCN1B, SHOX2,
VAMP1, ALCAM, DIRAS3, SH3PXD2A, HERPUD2, NT5DC2, METTL16, IL10RB, SCAMP1, PRC1, EVC2, ATP2A3, IQSEC1, BHLHE41, PM20D2, SYT11, PHACTR4, SPTLC1, PFKFB3, FAM162A, TMEM41A, ARSI, RAB15, TMOD2, KCNC4,
GAB2, CDK18, SPEG, HS6ST1, HIP1, LPIN3, NDC1, NUTM2E, MNMIP1, TRH, SIN3B, GOLGA4, SOCS5, CHKA, CEND1, NNAT, BASP1, DHX40, NCKAP5, MIER3, CIPC, RP11-123K3.4, LSM14A, MYD88, CDK14,
RUVBL2, CFLAR, ITPR1, CLASP1, CXCL14, REEP2, POM121, PTPN9, DOK5, KCNMA1, DDX3X, VEGFA, GGACT, CCDC149, SGTB, CASC3, SEC24B, TDRD7, PFKP, RIT1, RP11-289I10.2, ATP10A, CCDC142, NYAP1, GOPC,
FAM111B, KIAA0408, CCL28, RXFP1, HBEGF, ELFN1, ZSWIM8, ANKRD34A, SPOPL, GEM, SLC71A1, RCAN3, PTPN21, ATF2, TAFA3, MED15, USP15, ZDHHC20, PDE4A, ZFAND6, BTRC, TLN1, SEPTIN5, ZBED4, ARID1B

Set: Sicon Sih19-Transfected Uterine Usmc GSE110557 1
Study: GSE110557
